# CRCGN015_MCF10A.WT.HP_24H:N22

Organism: Homo sapiens
Source: Harmonizome dataset Carcinogenome Chemical Perturbation Carcinogenicity Signatures
Set type: small molecule perturbation
Association: gene-small molecule perturbation associations by differential expression of gene following small molecule perturbation
Measurement: gene expression by L1000 assay

phenylephrine 101.79 um perturbation at 24 h in MCF10A.WT.HP (Carcinogenome)

Increased expression (11):
- CNPY3 (canopy FGF signaling regulator 3)
- ADO (2-aminoethanethiol dioxygenase)
- CNRIP1 (cannabinoid receptor interacting protein 1)
- AGR2 (anterior gradient 2, protein disulphide isomerase family member)
- PLEKHJ1 (pleckstrin homology domain containing J1)
- SLC37A4 (solute carrier family 37 member 4)
- NFATC3 (nuclear factor of activated T cells 3)
- TBX2 (T-box transcription factor 2)
- DYRK3 (dual specificity tyrosine phosphorylation regulated kinase 3)
- ACAA1 (acetyl-CoA acyltransferase 1)
- SH3YL1 (SH3 and SYLF domain containing 1)

Decreased expression (15):
NUP85, LAP3, NGRN, DNAJA3, BASP1, HEATR1, TIMP1, KLHL21, MRPL58, CANT1, EXOSC4, FAIM, MRPS7, ALDH7A1, KCTD2
